Organism: Homo sapiens
Source: Enrichr library LINCS L1000 Chem Pert
Set type: genes differentially expressed after treatment with a drug or compound
Resource: https://clue.io/

Up-regulated or higher (43):
- ABCC5 (ATP binding cassette subfamily C member 5)
- AGR2 (anterior gradient 2, protein disulphide isomerase family member)
- ASNS (asparagine synthetase (glutamine-hydrolyzing))
- CCNG2 (cyclin G2)
- CD55 (CD55 molecule (Cromer blood group))
- CHST15 (carbohydrate sulfotransferase 15)
- CYP1B1 (cytochrome P450 family 1 subfamily B member 1)
- CYP51A1 (cytochrome P450 family 51 subfamily A member 1)
- DDIT4 (DNA damage inducible transcript 4)
- DHCR24 (24-dehydrocholesterol reductase)
- DHCR7 (7-dehydrocholesterol reductase)
- DPYSL2 (dihydropyrimidinase like 2)
- EZR (ezrin)
- FDFT1 (farnesyl-diphosphate farnesyltransferase 1)
- GALNT10 (polypeptide N-acetylgalactosaminyltransferase 10)
- GPD1L (glycerol-3-phosphate dehydrogenase 1 like)
- HADHA (hydroxyacyl-CoA dehydrogenase trifunctional multienzyme complex subunit alpha)
- HMGCR (3-hydroxy-3-methylglutaryl-CoA reductase)
- HMGCS1 (3-hydroxy-3-methylglutaryl-CoA synthase 1)
- IDI1 (isopentenyl-diphosphate delta isomerase 1)
- IGFBP2 (insulin like growth factor binding protein 2)
- IGHM (immunoglobulin heavy constant mu)
- IGKC (immunoglobulin kappa constant)
- IGKV4-1 (immunoglobulin kappa variable 4-1)
- INSIG1 (insulin induced gene 1)
- JUN (Jun proto-oncogene, AP-1 transcription factor subunit)
- LDLR (low density lipoprotein receptor)
- LSS (lanosterol synthase)
- LTF (lactotransferrin)
- MSMO1 (methylsterol monooxygenase 1)
- NFKB2 (nuclear factor kappa B subunit 2)
- NSDHL (NAD(P) dependent 3-beta-hydroxysteroid dehydrogenase NSDHL)
- PCDH9 (protocadherin 9)
- PHGDH (phosphoglycerate dehydrogenase)
- PIP5K1B (phosphatidylinositol-4-phosphate 5-kinase type 1 beta)
- PLXNA1 (plexin A1)
- RHOB (ras homolog family member B)
- SCD (stearoyl-CoA desaturase)
- SECISBP2L (SECIS binding protein 2 like)
- SLIT2 (slit guidance ligand 2)
- SQLE (squalene epoxidase)
- ST3GAL5 (ST3 beta-galactoside alpha-2,3-sialyltransferase 5)
- TRIB3 (tribbles pseudokinase 3)

Down-regulated or lower (34):
ITM2A, S100A8, BEX4, SRSF6, GJA1, G0S2, FCER1A, BEX3, NKX2-2, CRIP1, KRT17, SPARC, MLLT11, ITGAE, CXCL8, S100A9, IFI16, ASPH, STEAP1, BEX1, XIST, IFI44, WNT5A, SPP1, FHL1,
SPOCK1, GAL, CXCL10, LYZ, CDKN2C, IDO1, GNA15, MPZL2, SCG2

Gene set: LJP006 PC3 24H-PD-173074-10
